Set: BRD-K29264158
Species: Homo sapiens
Database: Harmonizome dataset LINCS L1000 CMAP Chemical Perturbation Consensus Signatures
Set type: small molecule perturbation
Association: gene-small molecule associations by differential expression of gene following small molecule perturbation
Measurement: gene expression by L1000 assay

Increased expression (224):
DLGAP5, GJB1, MAG, SLC10A3, BST2, TBCC, UBL4A, APOO, ZCCHC24, CDYL, BEX3, OPA3, FAM171A1, PCDHB13, MSL3, TOP3A, CSTF3, CORO2B, PQBP1, NAA10, GCNT1, IDH3G, FIBP, SLC9D1, POLA1,
NR1I2, TMEM115, H2BC11, FOLR1, HAUS7, RNASEH2A, CLDN16, PTPN2, KCNQ1DN, SERPINA1, INS, TRMT61A, MAP2K5, OXT, CHRNA10, GPR45, AKAP4, DOLK, ACP2, AURKAIP1, NDUFB7, ATP7B, CAMKMT, CLEC4A, NUDT4,
PCDHB11, TFEC, VTI1B, PDLIM1, RPP30, SNCAIP, HOXA10, LAMC2, POFUT1, FLRT2, IBA57, ANK1, TMEM187, SSNA1, PCDHB6, RNF8, TP53TG5, PIN1, MAGEB3, FRAT2, KIF1C, CYP2W1, MAPKAPK5, GAMT, MTHFD1,
ELOB, MTHFSD, TBC1D2, GPN2, ALKBH4, ETV7, FAM174C, SAA3P, SNUPN, LAGE3, GNL1, TSFM, KCNA10, TSR3, TBCCD1, CCDC28B, GCHFR, MTCH1, CREB3L1, RTL8C, HNF4A, LY6G6D, NMRK2, NYX, SORD,
FAAP24, ECSIT, SIRT5, IQCC, PPA1, MYO19, NFKBIL1, RBM17, AURKA, PRPS1, VBP1, MSI1, SART3, PFN1, RBM23, EMD, MBOAT2, PRDX4, CUEDC2, DDX54, NACA2, PEX10, FARS2, OTULINL, TNFSF12,
TUBB2A, KRT3, HDAC3, PUDP, RITA1, DSG2, ALS2CL, LILRB4, LUC7L2, GABRR2, ESRRA, CDKN2B, PRMT1, TRIM32, POP5, PMF1, WDR77, SEPTIN8, PRDX2, SEMA3B, PCDHB12, SLAMF8, EXTL2, DRAP1, PKLR,
MRPL4, GPR32, NCKIPSD, SLC37A4, R3HCC1, KIAA0586, DHRS1, KIF2A, KPLCE, NDUFS3, KDM8, PSRC1, CLCN1, HCN2, ARL2, LSM2, NDUFA3, CDC42EP2, PNPLA3, SCN5A, OLFML3, SH3PXD2A, CORT, SLC44A4, LMCD1,
ATP6V0A2, PSME2, UCP3, MEOX1, AVPI1, MCTS1, NDUFS7, PSMC3, TSKU, PPM1D, RNF220, ID1, CHCHD3, CSTPP1, UROS, TMEM160, EDIL3, OTOF, USP32, DCUN1D2, PPA2, TONSL, MPI, ACP5, ARL6IP4,
COMMD4, FAM50A, IMPDH2, CLDN1, MYL7, KCNG2, BTN2A3P, OLFML2B, B9D2, DNASE1L1, BTN3A3, FAM3A, RDH8, TMEM11, PSMB10, ENDOG, SUMO3, CYC1, TUSC2, WFDC8, NKX6-1, CEP162, RNLS, IPCEF1

Decreased expression (214):
PTPRK, EGLN3, CABIN1, ARNT2, UGGT1, TRIM2, PHKA1, RFNG, COL1A2, CACNB2, CD44, INSIG1, CES3, MID2, SUSD4, HSF4, EXPH5, FAT1, UBE2O, HNRNPH1, GNA14, ITPR1, CALCOCO2, PTPRF, TNR,
KRT32, NBPF10, RBM26, SORCS3, CA5B, POM121L9P, ZNF654, HIP1R, TRIM45, IKBKB, PON3, BRWD1, SYBU, PTK2B, TSN, IKZF2, DRC4, ZSWIM8, SIDT1, LRRFIP1, GAL3ST1, FAM169A, TP53AIP1, SNX29, AFF4,
GRK3, MICAL3, KIAA0753, PLAC1, SLITRK2, SNRPD3, PTGS2, AEBP1, TSGA10, ANGPTL4, SEMA5A, CD9, RGCC, GTF2H2B, BRD4, IGFBP5, PRODH, CAMSAP2, MAP3K9, PTPN13, CELSR1, ITGA5, KDM6B, BAZ1A, CLUHP3,
MANBA, SCD5, PKD1P1, PIK3R5, FBXW7, GJA1, VLDLR, SETX, DCT, ST13, LOC155060, KPNA6, PBXIP1, CD5, KCNN1, KIF13A, CRB1, EPB41L4A, TBC1D9, GGA2, NCOA3, ADNP2, NEBL, BCO1, PCMTD2,
YWHAH-AS1, SPECC1L, PEX11A, DDX18, SERPINB2, DGKG, TKTL1, SPARCL1, FAM234B, CLDN8, VTCN1, SEC14L1P1, OPHN1, MCM3AP, CWH43, GPSM3, TBC1D8, FRY, UTP6, ENAH, UTY, NINL, CACNG1, PIK3IP1, CRMP1,
NONO, MYO9B, PCNT, RFPL2, GRIN2B, PPP1R9A, ERN1, RANBP2, TRIB3, KATNIP, BCLAF1, MAGI2, FCMR, H2BC5, ZNF235, PI15, PKD1, TTC9, NBEA, MCHR1, CXCR5, ASCC2, DNMT1, WSB1, RIMS2,
RFPL3, DNAL4, CRABP2, RHPN1-AS1, PCLO, AHNAK, STX4, SEMA3E, PRR15L, COL3A1, RIC3, RNASEL, RPGR, NRXN3, PRKAG2, TAOK3, GMIP, HRK, ARFIP1, COL6A3, GABBR1, AZGP1, PTPN7, NALF2, CYP2J2,
EMC1, BPGM, CASQ2, PTGES3, ZNF180, CCR4, GPR31, NUP58, USP16, NEDD4L, FABP7, ANKEF1, RGP1, ALDH3B2, ZSCAN32, TNFSF8, TMEM120B, BZW1, CTNNB1, LRTM1, TAS2R3, CELSR3, ARHGAP32, SLC5A7, MREG,
GOLGA6A, AKAP17A, ARHGAP29, HCN4, NT5DC3, CT55, KMO, PTHLH, PYHIN1, IL23A, ZNF23, LRRC8B, ANGPT2, HMOX1
